# MGS1246 Murine age7mo gastroc Myostatin KO v WT GSE15349

Organism: Mus musculus
Source: Enrichr library SysMyo Muscle Gene Sets
Set type: genes differentially expressed in disease samples or models against controls
Resource: http://sys-myo.rhcloud.com/

Down-regulated or lower (19):
Ddah1, Col1a2, Col6a2, Gm11716, Mss51, Serpine2, Col6a3, Ramp1, Col6a1, Pmepa1, Htra1, Dusp26, Sparc, Col1a1, Vtn, Cercam, Stk25, Panx1, Pcolce

Study: GSE15349
